# 4EGI-1_COLO 205

Organism: Homo sapiens
Source: Harmonizome dataset Tahoe Therapeutics Tahoe 100M Perturbation Atlas
Set type: drug perturbation
Association: gene-drug perturbation associations by differential expression of gene following drug perturbation
Measurement: gene expression by RNA-seq

4EGI-1 perturbation in COLO 205 cell line (Tahoe Therapeutics)

Increased expression (100):
- LMO7 (LIM domain 7)
- LRCH1 (leucine rich repeats and calponin homology domain containing 1)
- SMAD3 (SMAD family member 3)
- TSC22D1 (TSC22 domain family member 1)
- B4GALT5 (beta-1,4-galactosyltransferase 5)
- SPTBN1 (spectrin beta, non-erythrocytic 1)
- AKAP13 (A-kinase anchoring protein 13)
- SIPA1L2 (signal induced proliferation associated 1 like 2)
- VCL (vinculin)
- DNAJC3 (DnaJ heat shock protein family (Hsp40) member C3)
- DSCAM (DS cell adhesion molecule)
- MAP7 (microtubule associated protein 7)
- MAP3K5 (mitogen-activated protein kinase kinase kinase 5)
- EXT1 (exostosin glycosyltransferase 1)
- PABPC1 (poly(A) binding protein cytoplasmic 1)
- MYO1E (myosin IE)
- VMP1 (vacuole membrane protein 1)
- B2M (beta-2-microglobulin)
- NFAT5 (nuclear factor of activated T cells 5)
- PHF3 (PHD finger protein 3)
- HSP90B1 (heat shock protein 90 beta family member 1)
- ERN1 (endoplasmic reticulum to nucleus signaling 1)
- CHST11 (carbohydrate sulfotransferase 11)
- TNFRSF21 (TNF receptor superfamily member 21)
- ITGA2 (integrin subunit alpha 2)
- FNDC3A (fibronectin type III domain containing 3A)
- N4BP2L2 (NEDD4 binding protein 2 like 2)
- YAP1 (Yes1 associated transcriptional regulator)
- MAN1A1 (mannosidase alpha class 1A member 1)
- HIVEP2 (HIVEP zinc finger 2)
- GCLC (glutamate-cysteine ligase catalytic subunit)
- BCL2L1 (BCL2 like 1)
- IFNGR1 (interferon gamma receptor 1)
- FAT1 (FAT atypical cadherin 1)
- STK24 (serine/threonine kinase 24)
- ASPH (aspartate beta-hydroxylase)
- MBNL2 (muscleblind like splicing regulator 2)
- EEF2 (eukaryotic translation elongation factor 2)
- COPA (coat protein complex I subunit alpha)
- TMC5 (transmembrane channel like 5)
- AHI1 (Abelson helper integration site 1)
- GFPT1 (glutamine--fructose-6-phosphate transaminase 1)
- PDZD8 (PDZ domain containing 8)
- TM9SF2 (transmembrane 9 superfamily member 2)
- CANX (calnexin)
- UBR2 (ubiquitin protein ligase E3 component n-recognin 2)
- HS2ST1 (heparan sulfate 2-O-sulfotransferase 1)
- PAN3 (poly(A) specific ribonuclease subunit PAN3)
- PDIA3 (protein disulfide isomerase family A member 3)
- APP (amyloid beta precursor protein)
- EREG (epiregulin)
- MACC1 (MET transcriptional regulator MACC1)
- TJP1 (tight junction protein 1)
- ANKHD1 (ankyrin repeat and KH domain containing 1)
- HM13 (histocompatibility minor 13)
- EPS8 (EGFR pathway substrate 8, signaling adaptor)
- SPRED1 (sprouty related EVH1 domain containing 1)
- HUWE1 (HECT, UBA and WWE domain containing E3 ubiquitin protein ligase 1)
- GOLGB1 (golgin B1)
- SEC31A (SEC31 homolog A, COPII component)
- RUNX1 (RUNX family transcription factor 1)
- CTNNA1 (catenin alpha 1)
- DIP2B (DIP2 acetate--CoA ligase B (putative))
- HSP90AB1 (heat shock protein 90 alpha family class B member 1)
- ARHGAP5 (Rho GTPase activating protein 5)
- PIBF1 (progesterone immunomodulatory binding factor 1)
- DPP4 (dipeptidyl peptidase 4)
- GULP1 (GULP PTB domain containing engulfment adaptor 1)
- ETV6 (ETS variant transcription factor 6)
- ARHGEF12 (Rho guanine nucleotide exchange factor 12)
- C6orf132 (chromosome 6 open reading frame 132)
- LURAP1L (leucine rich adaptor protein 1 like)
- ADAR (adenosine deaminase RNA specific)
- KYNU (kynureninase)
- TMEM65 (transmembrane protein 65)
- FHL2 (four and a half LIM domains 2)
- FZR1 (fizzy and cell division cycle 20 related 1)
- FNIP1 (folliculin interacting protein 1)
- UBC (ubiquitin C)
- IGF2BP2 (insulin like growth factor 2 mRNA binding protein 2)
- DUSP16 (dual specificity phosphatase 16)
- CTNNB1 (catenin beta 1)
- SRRM2 (serine/arginine repetitive matrix 2)
- SIK3 (SIK family kinase 3)
- LPP (LIM domain containing preferred translocation partner in lipoma)
- EFNB2 (ephrin B2)
- GPCPD1 (glycerophosphocholine phosphodiesterase 1)
- ADAM10 (ADAM metallopeptidase domain 10)
- CALR (calreticulin)
- MGAT5 (alpha-1,6-mannosylglycoprotein 6-beta-N-acetylglucosaminyltransferase)
- DIAPH1 (diaphanous related formin 1)
- SAMD4A (sterile alpha motif domain containing 4A)
- SHB (SH2 domain containing adaptor protein B)
- COG6 (component of oligomeric golgi complex 6)
- SLC2A1 (solute carrier family 2 member 1)
- AFAP1L2 (actin filament associated protein 1 like 2)
- UGGT2 (UDP-glucose glycoprotein glucosyltransferase 2)
- TXNRD1 (thioredoxin reductase 1)
- EHBP1 (EH domain binding protein 1)
- ATF6 (activating transcription factor 6)

Decreased expression (100):
- STAT1 (signal transducer and activator of transcription 1)
- NPSR1 (neuropeptide S receptor 1)
- ARHGAP26 (Rho GTPase activating protein 26)
- EPSTI1 (epithelial stromal interaction 1)
- RIGI (RNA sensor RIG-I)
- RNF213 (ring finger protein 213)
- SQSTM1 (sequestosome 1)
- GMDS (GDP-mannose 4,6-dehydratase)
- XAF1 (XIAP associated factor 1)
- PRKCA (protein kinase C alpha)
- CYP3A5 (cytochrome P450 family 3 subfamily A member 5)
- SP100 (SP100 nuclear body protein)
- PARP14 (poly(ADP-ribose) polymerase family member 14)
- MX2 (MX dynamin like GTPase 2)
- ZMYND8 (zinc finger MYND-type containing 8)
- MX1 (MX dynamin like GTPase 1)
- DDX60 (DExD/H-box helicase 60)
- RSAD2 (radical S-adenosyl methionine domain containing 2)
- NDRG1 (N-myc downstream regulated 1)
- EGLN3 (egl-9 family hypoxia inducible factor 3)
- INTS6 (integrator complex subunit 6)
- TPT1 (tumor protein, translationally-controlled 1)
- CSTPP1 (centriolar satellite-associated tubulin polyglutamylase complex regulator 1)
- PLSCR2 (phospholipid scramblase 2)
- DDX60L (DExD/H-box 60 like)
- SCD (stearoyl-CoA desaturase)
- TSHZ2 (teashirt zinc finger homeobox 2)
- OAS2 (2'-5'-oligoadenylate synthetase 2)
- MAML2 (mastermind like transcriptional coactivator 2)
- SSH2 (slingshot protein phosphatase 2)
- DSCAML1 (DS cell adhesion molecule like 1)
- STS (steroid sulfatase)
- IFIT3 (interferon induced protein with tetratricopeptide repeats 3)
- PLA2G2A (phospholipase A2 group IIA)
- GRIN2B (glutamate ionotropic receptor NMDA type subunit 2B)
- PRELID2 (PRELI domain containing 2)
- ARHGEF38 (Rho guanine nucleotide exchange factor 38)
- IGF1R (insulin like growth factor 1 receptor)
- NAALADL2 (N-acetylated alpha-linked acidic dipeptidase like 2)
- PTMA (prothymosin alpha)
- WSB1 (WD repeat and SOCS box containing 1)
- AHNAK (AHNAK nucleoprotein)
- AGAP1 (ArfGAP with GTPase domain, ankyrin repeat and PH domain 1)
- APOL1 (apolipoprotein L1)
- IFI6 (interferon alpha inducible protein 6)
- JUN (Jun proto-oncogene, AP-1 transcription factor subunit)
- IFIH1 (interferon induced with helicase C domain 1)
- LYZ (lysozyme)
- B3GALT5 (beta-1,3-galactosyltransferase 5)
- GBE1 (1,4-alpha-glucan branching enzyme 1)
- SAMD9L (sterile alpha motif domain containing 9 like)
- FBXO39 (F-box protein 39)
- IFI27 (interferon alpha inducible protein 27)
- RABGAP1L (RAB GTPase activating protein 1 like)
- DIAPH3 (diaphanous related formin 3)
- MECOM (MDS1 and EVI1 complex locus)
- SLC16A3 (solute carrier family 16 member 3)
- TMSB10 (thymosin beta 10)
- SDCBP2 (syndecan binding protein 2)
- GNPDA1 (glucosamine-6-phosphate deaminase 1)
- SORBS1 (sorbin and SH3 domain containing 1)
- EGR1 (early growth response 1)
- H1-0 (H1.0 linker histone)
- EIF2AK2 (eukaryotic translation initiation factor 2 alpha kinase 2)
- OASL (2'-5'-oligoadenylate synthetase like)
- SAMD9 (sterile alpha motif domain containing 9)
- DDIT3 (DNA damage inducible transcript 3)
- PERP (p53 apoptosis effector related to PMP22)
- CMIP (c-Maf inducing protein)
- TNFSF10 (TNF superfamily member 10)
- TRIO (trio Rho guanine nucleotide exchange factor)
- HLA-E (major histocompatibility complex, class I, E)
- HLA-B (major histocompatibility complex, class I, B)
- NCOA7 (nuclear receptor coactivator 7)
- CCDC146 (coiled-coil domain containing 146)
- PMP22 (peripheral myelin protein 22)
- HNRNPA2B1 (heterogeneous nuclear ribonucleoprotein A2/B1)
- OXSR1 (oxidative stress responsive kinase 1)
- TBC1D22A (TBC1 domain family member 22A)
- PCK1 (phosphoenolpyruvate carboxykinase 1)
- SH3PXD2A (SH3 and PX domains 2A)
- PLSCR1 (phospholipid scramblase 1)
- PPARGC1A (PPARG coactivator 1 alpha)
- TFRC (transferrin receptor)
- CTSD (cathepsin D)
- TRIM25 (tripartite motif containing 25)
- TXNIP (thioredoxin interacting protein)
- LAMA4 (laminin subunit alpha 4)
- MUC20 (mucin 20, cell surface associated)
- ITGA6 (integrin subunit alpha 6)
- STAT2 (signal transducer and activator of transcription 2)
- IFIT2 (interferon induced protein with tetratricopeptide repeats 2)
- PTGR1 (prostaglandin reductase 1)
- SLC20A1 (solute carrier family 20 member 1)
- ZBTB7C (zinc finger and BTB domain containing 7C)
- ZSWIM6 (zinc finger SWIM-type containing 6)
- CACNA1D (calcium voltage-gated channel subunit alpha1 D)
- RRM2 (ribonucleotide reductase regulatory subunit M2)
- ADIPOR2 (adiponectin receptor 2)
- STK39 (serine/threonine kinase 39)
